Organism: Homo sapiens
Source: Harmonizome dataset CM4AI KOLF21J CRISPRi Gene Perturbation Atlas
Set type: gene perturbation
Association: gene-gene perturbation associations by differential expression of gene A following perturbation of gene B
Measurement: gene expression by RNA-seq

Increased expression (245):
RLBP1, ZNF503, SCGN, XAF1, SLC46A2, CELF3, TRIM15, GLUD2, TM4SF1, HES3, RIMBP2, FAM167B, ASB15, CHADL, LOC390937, MEP1B, COL19A1, CFHR4, TMPRSS11A, TPRN, UPK3A, AGTR1, INHBC, ARID3C, OR10A3,
CXorf65, ZNF560, TRPC5OS, PTGS2, HMX1, ACY3, ASNS, CHRNB3, NMUR2, RTP3, GPAT2, STAP1, OXT, TREML1, HBB, GJB5, OLIG1, NEU4, TNFSF18, TNFAIP3, TRPV5, ADAMTSL5, MS4A18, DPPA3, SHE,
LHX1, CATSPERH, ROPN1L, MGAT4D, ACER1, SIM1, ABCC12, TMPRSS7, ADRB3, BDKRB1, XKRX, SPATA25, GBP4, SPATS1, SELE, FAM90A11, SPMIP10, TEKTL1, LINC02798, RAMACL, IHO1, CFAP299, H2BW2, GARIN6, LOC122539214,
TBX10, DYNLRB2, SLC22A8, LECT2, NAV1, SLAMF6, OLAH, C3orf80, BBS5, GAPDHS, DAO, DSG1, AMBP, C6orf118, CCR3, CCR8, CNTN6, HNF1A, ROPN1, ASIC3, OR10AG1, ARHGAP19, VCX3A, SAA2, C7orf57,
UTS2, CAPN14, LEP, WNT7A, APOH, MBOAT4, DYTN, QNG1, FCN3, PRSS50, SPATA9, UTS2B, ZC3H12D, TMIGD2, DMRT3, LAMB4, SLC6A20, F13B, CARNS1, LHX9, ADGRF5, PLA1A, LRRC43, SERPINA9, FAM177B,
WFDC6, DGCR6, SERPINA6, CTAGE4, COX7B2, BTNL8, MAMDC2, C6orf163, OPRK1, EDN2, CHI3L2, DHH, KCNK4, TMEM132E, PPP1R14C, PIK3C2G, CCDC87, GCNT3, ASCL3, LPO, GOLGA8R, FCER1G, GCSAML, ZNF835, GPRC5D,
EIF4E1B, MZB1, ST8SIA4, SMCO1, PFKFB1, SPDEF, MNX1, CFH, ZC3H11B, GPD1, CCDC70, CLEC18A, APOL4, RBBP8NL, GPBAR1, POU4F1, QRFP, PTPN7, PLA2G2C, KCNA1, CD27, LYZL4, ACSS1, GALNT15, LCP2,
SNRPD2, CCDC183, SCART1, SYCP3, CCR6, ARL8B, SART3, B3GNT9, CDC42, EED, CDH18, NRP2, PANK2, SYT13, FBXO43, PPIE, CABLES1, PACSIN2, BEX5, LRRC49, ZNF41, THAP6, RCBTB1, RIF1, TAFA1,
SLC43A3, ZNF354B, SIRAL1, HSDL2, GRIN2A, XPO1, PNMA3, THSD1, LENG1, FAM151A, BRF2, NPY5R, SCAND1, RSRP1, WWC3, NUCB2, KIAA1614, DPYSL3, KANK2, SLC25A32, ZNF709, LRPAP1, LDLRAD3, WDR72, KIF4A,
SYCE1L, ARMCX2, TPST2, PLOD3, ANKRD17, SH2D3C, POLR1F, SLC33A2, FBXO42, SLC35D4, RTL10, CYP46A1, EPG5, STBD1, ILKAP, CDC25C, MIS12, LIMS1, ZFP28, BIN3

Decreased expression (104):
MITF COL5A3 GDF5 ZNF829 HORMAD2 BAMBI WDR24 AMY2B HECA OAS3 ASB16 ZCWPW1 AKR1B1 MAP1A DENND2D NOS3 TAFAZZIN DCP1B SOAT1 KIF9 PRAF2 CALCA ADH4 GNRHR SETDB1
SERPINB8 FAM43B SNPH ZBTB42 UBE2L5 TNNI1 OVGP1 LRRTM2 TMPRSS11F GPR162 DUSP29 SPDYE17 RBM46 GNGT2 F2RL2 PLCZ1 MAGIX NLRC4 LINC02560 DCDC2B KLHDC8A AMDHD1 SOSTDC1 C11orf52 LRRC27
TRIM34 NDUFB8 WDR41 SULT1A2 PF4 ALDH9A1 CASTOR1 SHC2 KISS1R SCLY LAMTOR3 CNMD NIPA1 HIVEP1 ZBED8 IL20RA ZNF487 CPA6 ZNF580 GSTO1 ZNF497 B3GNT4 GALNT9 CHMP7 SP8
ARMH4 KNDC1 TTC7B OR2H2 JAKMIP1 MAP1LC3B2 SCN2A KAT2B BRSK1 PCDH18 ZCCHC10 PPP1R17 SYT4 TAB3 NICOL1 ELAC1 MAD1L1 MOSPD1 METTL22 IPMK C1QL1 GGCX BCAS3 AP4S1 NPIPA1
TMEM47 SFN DNAH6 E2F3

Gene set: HES5
hes family bHLH transcription factor 5. This gene encodes a member of a family of basic helix-loop-helix transcriptional repressors. The protein product of this gene, which is activated downstream of the Notch pathway, regulates cell differentiation in multiple tissues. Disruptions in the normal expression of this gene have been associated with developmental diseases and cancer. [provided by RefSeq, Dec 2008] (NCBI Entrez Gene Database, 388585)
